FASTKD1
Homo sapiens, Harmonizome dataset CM4AI KOLF21J CRISPRi Gene Perturbation Atlas

FAST kinase domains 1.  (NCBI Entrez Gene Database, 79675)

Set type: gene perturbation
Association: gene-gene perturbation associations by differential expression of gene A following perturbation of gene B
Measurement: gene expression by RNA-seq

Increased expression (243):
ABCC9, XCL1, TUBB1, TAL2, OTUD6A, BIRC3, UBE2U, ADAMTSL2, BSX, C1orf146, MS4A15, SIGLEC7, OLIG2, SLC22A13, PDE6A, SLC6A2, SCGN, TNFRSF6B, TNNI1, LYST, TMEM151A, TNFSF15, EPB42, LRRC55, OR2AJ1,
TMEM217, LCN12, MYL1, TPPP, PRR29, CFAP54, CLCF1, FGF4, IL23R, SOST, GPT, RHOJ, SPX, KISS1R, MRC1, MOGAT3, KCNE1, F2, MAGED4, DLL4, GMNC, COPZ2, ADAT3, B3GNT8, MYO1G,
RBP4, LRTM3, PLG, DDC, ZNF728, CCER2, SPEM1, SRGN, CEACAM8, TBX10, HTR3C, OSTN, SELP, GOLGA6L7, PHF24, OR56B2, SPATA31H1, CIMIP4, TMDD1, OOSP4A, ACP7, CFAP97D1, SPATA46, MINAR2, CCN3,
MS4A5, ZAR1L, STARD6, VSX2, PTGDR2, VIP, IFIT2, ACOT1, ATP13A4, OR2A1, PVRIG, FAM153A, TAS2R3, CLIP4, NR1I3, CYP3A4, TACR2, ARMS2, NPFF, MYOT, KCNT1, SLC45A2, AWAT1, TFEC, TLR1,
IL6, NTRK2, COL11A2, CXCR5, GLOD5, FAM163A, ERICH6B, SLC6A17, SLC52A1, TRADD, NPFFR1, SPATA4, DEFB107B, MAMDC4, FATE1, MBOAT4, APOF, GP1BA, ENDOU, CCL27, RGS11, RGS13, RGSL1, TNN, VWA7,
IL1B, NR5A1, DMRTB1, SLC38A3, PSG7, KCNA2, IL26, C22orf31, SLC17A6, GOLGA8N, HTR1B, TG, CRYBA1, ANKS4B, P2RX2, COL6A5, FBXO47, RICTOR, KLK4, KLK3, PRR35, CTXN2, GCNT3, FCN3, TMEM52B,
LPA, NAT16, RHAG, PRR15L, IRX4, ALOX15B, ADGRF5, ACKR2, WFDC10A, GPD1, SLITRK6, FUT6, NLRP5, TGM7, GRAP2, GALP, HSPB2, TMEM88, CD80, TCF21, GPR179, SLCO1C1, CALML5, TMT1B, SREK1,
ARL6, CSAD, NABP1, BAG3, TPP1, CREB3L4, TRPV4, JAK1, BSPRY, ADRA2C, AMMECR1, ZNF207, MOGS, TNNT1, COL15A1, GPR75, KDM2A, LRRC57, CENPS, AMPH, BCAR1, EML5, RWDD2B, IRF2BP2, SPTBN1,
TNMD, AZU1, TBX15, GALR3, SPATA32, NOS2, EMID1, UBE2L6, CFAP58, PEPD, FAM171A2, TMEM50B, LIMCH1, NDUFB7, FAM120A, PCBP4, JRKL, CEP162, COG1, SLC25A12, SRSF3, ARAF, MAP1A, GABRA2, CDH3,
TMPRSS2, MAP2K6, PM20D2, AGFG2, TTC6, BCL9, RPL28, EIF3D, TNFRSF10C, EIF2S1, STK26, WDR77, PSMG2, KIF3C, ACVR1C, HUWE1, HELB, CTC1

Decreased expression (141):
- TMPRSS5 (transmembrane serine protease 5)
- ZNF540 (zinc finger protein 540)
- PRSS35 (serine protease 35)
- USP50 (ubiquitin specific peptidase 50)
- CTNNBIP1 (catenin beta interacting protein 1)
- BAIAP3 (BAI1 associated protein 3)
- COPG2 (coat protein complex I subunit gamma 2)
- GIGYF2 (GRB10 interacting GYF protein 2)
- POTEJ (POTE ankyrin domain family member J)
- BMP8A (bone morphogenetic protein 8a)
- ZNF260 (zinc finger protein 260)
- SLC22A6 (solute carrier family 22 member 6)
- CBR3 (carbonyl reductase 3)
- SMC1B (structural maintenance of chromosomes 1B)
- MREG (melanoregulin)
- PDE2A (phosphodiesterase 2A)
- FAM90A1 (family with sequence similarity 90 member A1)
- CD34 (CD34 molecule)
- OLIG1 (oligodendrocyte transcription factor 1)
- SERF1A (small EDRK-rich factor 1A)
- CAMK1G (calcium/calmodulin dependent protein kinase IG)
- UBA7 (ubiquitin like modifier activating enzyme 7)
- MRLN (myoregulin)
- ALOX15 (arachidonate 15-lipoxygenase)
- CLNK (cytokine dependent hematopoietic cell linker)
- TMEM150B (transmembrane protein 150B)
- ECM1 (extracellular matrix protein 1)
- PODNL1 (podocan like 1)
- B3GNT9 (UDP-GlcNAc:betaGal beta-1,3-N-acetylglucosaminyltransferase 9)
- LDHC (lactate dehydrogenase C)
- GJB5 (gap junction protein beta 5)
- RASD2 (RASD family member 2)
- RASA4 (RAS p21 protein activator 4)
- OR2A5 (olfactory receptor family 2 subfamily A member 5)
- SV2C (synaptic vesicle glycoprotein 2C)
- RGMB (repulsive guidance molecule BMP co-receptor b)
- KRT86 (keratin 86)
- HHEX (hematopoietically expressed homeobox)
- AKR1D1 (aldo-keto reductase family 1 member D1)
- TTLL13 (tubulin tyrosine ligase like 13)
- CTSF (cathepsin F)
- DPF3 (double PHD fingers 3)
- CFAP74 (cilia and flagella associated protein 74)
- RBM44 (RNA binding motif protein 44)
- SFRP4 (secreted frizzled related protein 4)
- COLEC10 (collectin subfamily member 10)
- TMEM139 (transmembrane protein 139)
- SOX21 (SRY-box transcription factor 21)
- ZNF420 (zinc finger protein 420)
- SCRIB (scribble planar cell polarity protein)
- LPAR3 (lysophosphatidic acid receptor 3)
- KPNA4 (karyopherin subunit alpha 4)
- TMEM79 (transmembrane protein 79)
- GTF2F1 (general transcription factor IIF subunit 1)
- EXD1 (exonuclease 3'-5' domain containing 1)
- GLP1R (glucagon like peptide 1 receptor)
- ELAVL2 (ELAV like RNA binding protein 2)
- SMYD2 (SET and MYND domain containing 2)
- FAT3 (FAT atypical cadherin 3)
- FBXO36 (F-box protein 36)
- CSNK2A1 (casein kinase 2 alpha 1)
- GARIN1B (golgi associated RAB2 interactor 1B)
- MARCHF10 (membrane associated ring-CH-type finger 10)
- PTPN14 (protein tyrosine phosphatase non-receptor type 14)
- BRD1 (bromodomain containing 1)
- FASTKD1 (FASTK mitochondrial RNA regulator 1)
- DGKQ (diacylglycerol kinase theta)
- RAP1GDS1 (Rap1 GTPase-GDP dissociation stimulator 1)
- GALNTL6 (polypeptide N-acetylgalactosaminyltransferase like 6)
- TIE1 (tyrosine kinase with immunoglobulin like and EGF like domains 1)
- C1QL3 (complement C1q like 3)
- SYT3 (synaptotagmin 3)
- TCF19 (transcription factor 19)
- CACNA1D (calcium voltage-gated channel subunit alpha1 D)
- CKMT1A (creatine kinase, mitochondrial 1A)
- EML1 (EMAP like 1)
- SNX12 (sorting nexin 12)
- SYNE2 (spectrin repeat containing nuclear envelope protein 2)
- KDM7A (lysine demethylase 7A)
- NUDC (nuclear distribution C, dynein complex regulator)
- ZNF772 (zinc finger protein 772)
- EQTN (equatorin)
- INSL3 (insulin like 3)
- PROX1 (prospero homeobox 1)
- ZNF547 (zinc finger protein 547)
- ACTN1 (actinin alpha 1)
- C11orf42 (chromosome 11 open reading frame 42)
- GMIP (GEM interacting protein)
- MMD (monocyte to macrophage differentiation associated)
- GTF2H2 (general transcription factor IIH subunit 2)
- NFE2L1 (NFE2 like bZIP transcription factor 1)
- PPARGC1A (PPARG coactivator 1 alpha)
- COL14A1 (collagen type XIV alpha 1 chain)
- NPLOC4 (NPL4 homolog, ubiquitin recognition factor)
- SYDE1 (synapse defective Rho GTPase activating protein 1)
- DHX37 (DEAH-box helicase 37)
- DPY30 (dpy-30 histone methyltransferase complex regulatory subunit)
- GPR153 (G protein-coupled receptor 153)
- WNT3 (Wnt family member 3)
- MAPK1 (mitogen-activated protein kinase 1)
- THBS4 (thrombospondin 4)
- ZNF155 (zinc finger protein 155)
- ZNF281 (zinc finger protein 281)
- COQ5 (coenzyme Q5, methyltransferase)
- SP140L (SP140 like nuclear body protein)
- SLC16A9 (solute carrier family 16 member 9)
- ARL1 (ARF like GTPase 1)
- SLC25A28 (solute carrier family 25 member 28)
- CD151 (CD151 molecule (Raph blood group))
- FBXW4 (F-box and WD repeat domain containing 4)
- SLC16A13 (solute carrier family 16 member 13)
- HDAC3 (histone deacetylase 3)
- ANAPC2 (anaphase promoting complex subunit 2)
- TMEM54 (transmembrane protein 54)
- SYTL3 (synaptotagmin like 3)
- RFESD (Rieske Fe-S domain containing)
- LARGE2 (LARGE xylosyl- and glucuronyltransferase 2)
- SLC25A29 (solute carrier family 25 member 29)
- SDCCAG8 (SHH signaling and ciliogenesis regulator SDCCAG8)
- BCAR3 (BCAR3 adaptor protein, NSP family member)
- ZBTB2 (zinc finger and BTB domain containing 2)
- ZNF530 (zinc finger protein 530)
- PLAAT5 (phospholipase A and acyltransferase 5)
- RFC1 (replication factor C subunit 1)
- FAABTP (fatty acid amide binding transmembrane protein)
- TBC1D24 (TBC1 domain family member 24)
- SINHCAF (SIN3-HDAC complex associated factor)
- NELFA (negative elongation factor complex member A)
- ZNF266 (zinc finger protein 266)
- SGCZ (sarcoglycan zeta)
- RASGRP3 (RAS guanyl releasing protein 3)
- NOTCH2NLA (notch 2 N-terminal like A)
- ZNF248 (zinc finger protein 248)
- SLC7A5 (solute carrier family 7 member 5)
- ANKRD52 (ankyrin repeat domain 52)
- MATN4 (matrilin 4)
- APIP (APAF1 interacting protein)
- MLLT3 (MLLT3 super elongation complex subunit)
- BRPF3 (bromodomain and PHD finger containing 3)
- METTL6 (methyltransferase 6, tRNA N3-cytidine)
- INTS4 (integrator complex subunit 4)
